ACVR1 knockdown 96h HEPG2
Homo sapiens, Enrichr library L1000 Kinase and GPCR Perturbations

Set type: genes differentially expressed after knockdown, knockout, mutation or overexpression of the named gene
Resource: https://clue.io/

Up-regulated or higher (300):
VENTXP1, CAMK1G, NPY6RP, MAPK8, MGC4859, CPEB3, IL5RA, LYPLA2, OR2F2, GFRA3, GPATCH2, MSRA, FOXI1, GPX5, SHH, NF2, LOC100505960, AGPAT4, PTPN21, MAPKAPK5-AS1, HRC, MGC13053, ZBTB35, DIAPH3, MTAP,
DLX6, GRM5, KCNF1, KRTAP4-7, KIF24, PKD2L2, TMEM267, DDX27, DMC1, PUF60, BNIP2, CNNM2, HNRNPC, RPS2P45, EXOSC2, TP63, CTTN, FKBP1A, ACOXL, RAB28, PSMD5, WDR41, MN1, LPAR4, ZNF460,
FAM135A, KCNV1, RSPH6A, GRIN2B, CLCA3P, CBL, TAS2R10, BBS7, KCNG1, NR2C1, KCNV2, MED31, DGKB, TBXA2R, ARL15, TRIM5, IFNA8, CEP112, ZNF355P, ADAM5, HOXA3, PURG, SSTR4, EFCAB11, SEPTIN7,
DCAF15, DKFZP434C153, STMN3, PRMT8, RBMY2FP, DESI1, DIAPH2-AS1, GLRA3, MCRS1, CDH8, TXLNG, PIAS2, ANGEL2, MAPKAPK5, FDXR, ATP2B3, NDUFS4, COL4A4, GFM1, FCF1, TIAM2, UNC5C, MC2R, PPP4R4, DLGAP2,
NCAM2, GIT2, ULBP1, RNF8, SIAH1, HTR7, TNNI3K, HNRNPA3P1, NUMB, OR7E87P, ASB8, HSPB6, HSD3B2, FBXO38, TNFSF18, FARP2, PHC3, PRPS1L1, GRIN2A, MCF2L2, DRICH1, ACTL7B, ZNF81, SRSF8, RASGRP2,
LOC100507164, THAP12, CDY1, TRPC5, HRK, RPUSD2, PKD1L1-AS1, RPH3A, TUBA1C, PPBPP2, MAGEB3, ADAMTS20, CYSLTR1, PCNP, DELE1, ADTRP, FKRP, OR1A1, ADGB, GGCX, DLGAP1, PKN2, SIRT5, ASMTL-AS1, SLC6A7,
OR1E1, GALR1, RPRD1A, DYRK1A, MOCS2, DOT1L, ADAM20, ATF7IP, ZNF770, LRRTM4, FAM204A, HERC4, PRKAA1, USP49, ZNF234, TOX4, MAZ, KDM8, CAMKK2, AGBL3, TEX14, GPR85, NEUROD6, USP29, RNF41,
RNASEH2B, GABBR2, MCF2, NOX3, YTHDC1, TTC12, MTMR7, PPP1R14B, LYRM9, HTR1B, WDCP, WNT8B, RSF1, PLA2R1, HECW1, ESS2, GAPDHS, SPAM1, TLE4, ANP32CP, SYNJ1, CLEC4M, RGS7, NAG18, TRMT9B,
WNT10B, TEX12, LGALS13, TPGS2, OR1A2, TESPA1, PMS2P4, COX7A1, RBM26, MSMB, SUSD5, ZNF674, RRAGB, CACNA2D3, ADCY10, OR52A1, NAP1L1, GPR87, MED14, HMGA1, ZFY, SYCE1L, LOC100130331, KLF8, GNRH1,
PPP2R5D, AHDC1, PDE12, ROS1, FHL5, IFT54, PPEF2, ADRA1A, USP24, KRTAP9-9, EFNA5, HOXA6, THRA, SPATA31F2P, EXOG, ZNF839, PDCD1LG2, RANBP17, KRAS, ANKRD26, PDE6C, LOC51145, CNR2, LRRC37A4P, TMEM184C,
TTTY15, TTC4, CCDC177, USP27X, ZNF225, AANAT, AFDN, APAF1, KCND3, PDPR, BFAR, LOC100288594, ZNF80, FCAR, H2BC17, LDHA, SFI1, MYO5A, LOC1720, PRKAG2, TLE5, PCDHB17P, PHAF1, FRMPD4, ELOA2,
RFPL1, SYCP1, GALR2, NOS1, HSD17B6, MBL1P, SRGAP3, SORCS3, RAD52, CYP2U1, RAPGEF2, LYPLA2P1, YTHDF2, NMBR, HPS6, OSR2, ZNF682, TAAR3P, CRYGD, PRKN, CDC14A, SLC4A10, NPM1, MYL4, NAA40

Down-regulated or lower (300):
FOXC2, CCNF, FAM182A, ALS2CL, APC2, TRIM3, CCRL2, WDR62, CD14, OPRD1, MTNR1B, CNNM4, AFF3, MANF, ECE2, TPCN1, MRM2, COG4, LOC100507424, EPCAM, LINC00312, DLEU1, UBA7, RECQL5, GRIK5,
ATP6V0B, GOSR1, SDHB, HAND2, RING1, ENTR1, ZNF335, CENPA, ARL8B, SPRING1, LAMB2, RANBP10, ZC3H14, HIF1A, MAPK11, RPL32, EPHB2, ERVMER34-1, LFNG, LTN1, USP53, NCAPG2, TNFRSF4, PACS2, USP1,
USP6, AK1, WAC, BLVRB, TGFBRAP1, TRIM26, DLG4, CHRNA6, PKDREJ, TBC1D2B, PXMP2, CT62, HTR6, TRIM37, GPRIN2, ST3GAL2, ASPA, DPM2, RNF111, ADARB1, SLC35A3, GJC2, RABIF, ACD, ZMPSTE24,
P3H1, SOAT2, INPP5K, SMO, IKZF4, LILRB4, CHRNE, UNC119, GCNT2, HMGXB3, MGMT, ASIC4, RNF13, ENTPD2, FCMR, GSE1, PSPN, SLC5A2, MIIP, PGM5, FKBPL, FAM8A1, PTPN12, ASIC3, UBA3,
ALDH7A1, TRIM27, AMPD3, BRME1, MTSS1, RPS6, CCR2, HNF1A, SLC19A2, RPS10, ARVCF, OSBPL10, ANXA13, IFIH1, TMEM63A, NAGLU, CARD10, PITX3, RGR, APOC2, LRRN2, RERGL, IKBKG, GATA2, TRPV6,
CLCN2, ADPRH, NDUFA2, MOS, MVP, GRN, SSX7, ATP13A2, SULF1, PSEN2, RPS15A, DSP, TJP2, DENND4C, OR7C2, PCDHGB5, CLN3, BPHL, CA1, KRT8, EXOC7, SCGN, PYHIN1, SEL1L, HOXC5,
THRAP3, ZFHX2, CFAP410, ASH2L, INPP5J, FMNL1, DSG1, SEPTIN4, XAF1, SHBG, CUL7, ABCB8, PLD2, GOLGA2P5, POLR2B, RASA3, PAH, DUX1, CFAP43, TTLL3, SEMA3B, PEX6, ITSN2, CCDC93, GAPDH,
RPS23, BET1L, CCR1, FAM3A, SPR, RAB17, GMPPA, CTSD, SLC7A6, DDX31, KANK1, COX11, ADAM30, SHANK1, ZDHHC8BP, EDC3, CCDC134, SLCO2B1, SMPD1, IFNW1, KCNH4, PLIN2, RAX, FAM66D, KCNK7,
IQSEC1, KRT83, CRYAA, LRP8, ZWINT, NOX5, EBLN2, KIAA0485, ZNF764, CHRM5, FGF16, CD58, PSMC5, C6orf47, GBX1, MTHFD1, CDK5RAP1, IST1, PIERCE1, LRRC75B, IL17RC, ZBTB5, OVOL2, POLR1G, ASTN2,
DIS3, TRAM2, PFKFB2, PARD3, ATP1B1, USP6NL, MBNL2, CDK3, MINDY2, HIC1, AQP6, CHST12, HCN2, PLP2, MDFI, FN1, EBNA1BP2, FOLR2, FAM171A1, MRPS11, RPLP0, NOP2, N4BP2L1, CETN1, MYO5C,
PROS1, BCL2, GHR, CCDC40, PRRC2A, RPS13, CLTB, IL1RAPL2, APBB1, HLA-DRB6, ADM2, ECE1, COQ2, NCSTN, ITGB5, ZNF688, GMPS, CRBN, DNPEP, HSPG2, GALNS, LGI2, RPL41, CRELD1, ABCA5,
RRBP1, ADRA1B, DOK3, MRPS18A, CAPN7, ADIPOR1, BMI1, RIN3, VDR, DAG1, KIF5C, EIF4EBP2, SLC37A4, PDIA2, ARMCX4, CCND3, SPEF1, COPB2, POLR2F, KCND1, IRAK1, PPAT, ATF7, PRDM8, MRC2
